MARK3
Homo sapiens, Enrichr library LINCS L1000 CRISPR KO Consensus Sigs

Set type: genes differentially expressed after knockdown, knockout, mutation or overexpression of the named gene
Resource: https://maayanlab.cloud/sigcom-lincs/#/Download

Up-regulated or higher (246):
XPO7, GNLY, CUX1, CTTN, WNK1, KAT6A, ZMYND8, ST3GAL1, APOL1, NDC1, C4BPA, ABHD4, BAMBI, GDPD5, NFE2L3, SMAD7, DDX21, ACTN1, RNASE3, ST6GAL1, CENPE, TMEM45A, RPL39L, BHLHE41, KAZN,
STS, GATAD2A, SERPINB9, COPS7A, S100A7, POU2AF1, CXCL9, IGLL1, SPR, SLC2A3, PLAU, VAMP1, UBE2E3, PMEPA1, KCNN4, MS4A3, TMED9, DUOX2, HLA-DPA1, PRKCA, PI3, LMAN1, GALNT14, MSN, FLI1,
BAX, CCL20, G0S2, FPGS, SLC6A14, ANP32E, OSBPL3, HTR3A, MMP7, EIF3B, TMOD3, KRT6A, GLUL, CNN2, DEPP1, RGS1, AP3D1, TBX2, TSPO, IDE, TGFBR2, HLA-DQA1, SRSF1, TNFAIP3, GBP2,
C2CD2, MLXIP, HMGA2, PLS3, TMEM214, NOP2, CXCR4, PWP1, ENAH, LAMB3, CYP4B1, NID1, TRPV2, PURA, SCARB1, CEBPZ, MLLT11, NCK1, ASPN, DHCR24, ETS1, CEACAM7, GNA11, PDE3B, LCK,
SLC25A13, RAG1, CACNA2D2, CXCL6, LPP, ENO2, GABRP, HLA-DQB1, MDFIC, SFRP1, PXDN, IFI16, TYMP, CCDC92, BTN3A1, CSDE1, EHD3, UNG, CRELD2, HSPA1A, GAL, CTSE, FADD, BAG3, PPBP,
CD27, KLF7, ASAP1, PHOX2B, RAB21, MSX1, ESYT1, BTN3A2, CXCL1, S100A9, AIM2, LGR5, CXCL8, SERINC5, TRIM29, SQOR, CLEC11A, BGN, ELP1, IKBKE, EFNA5, GAS6, LAMC2, TNS1, MUC4,
ELK3, LEF1, FABP4, TIMP3, ATP10B, PTPN11, SOCS2, CD53, HSPA6, TCN1, ADGRE5, ITGA6, SFRP4, PPARG, LSM5, AMMECR1, AP3B1, OXCT1, ARHGEF6, CX3CL1, L1TD1, MYH11, SDC2, SMC1A, PDZK1IP1,
NTRK3, STEAP3, EIF5B, PF4, SERPINB3, AP1S1, MAN2A1, PRELP, CXCL5, EXOC5, SORBS2, GPER1, SRP72, ZBTB16, PSMD2, NEFM, IDO1, LEFTY1, ZMYM2, COL4A2, TH, M6PR, INSR, YBX3, PIGB,
PBX3, SERPINB4, ITGB7, KPNA6, AZU1, CHST11, GAB2, FHOD3, CLTB, SCYL2, MMP12, SHB, PLN, TFDP1, DEFB4A, RECQL, GALNT2, STC1, PITX1, ELANE, RBMS1, EML4, ITK, HEATR1, RFC5,
FERMT1, LTB, TMEM164, ZC3HAV1, ADIPOR2, CLDN10, GTF2I, CSF2RB, CIAO3, USP14, BEX3, RFX5, TGM2, KCTD20, LCN2, CCND2, PLAT, COG2, TGFBR3, ZW10, S100A8

Down-regulated or lower (240):
ABAT, ABCA5, ADM, ADO, AGR2, AHR, AKR1B10, AKR1C3, ALDH3A1, ALOX15B, ANPEP, ANXA3, APLP2, APMAP, APOD, ARHGAP29, ATF3, ATP2B1, AZGP1, BAALC, BMP4, BPHL, CACNA1A, CAP2, CCNF,
CCNG2, CD302, CD93, CDH1, CEBPG, CENPU, CES2, CFDP1, CHN1, CHN2, CIAO2B, CLDN3, CLGN, CLU, CPE, CRABP1, CRIP1, CSNK2B, CSRP2, CTSH, CYBRD1, CYP26B1, CYTL1, DDAH1, DDIT4,
DHRS2, DIRAS2, DMTF1, DSP, DUSP3, DUSP6, DYNLRB1, EFHC1, EFNB2, EGR2, EIF1AY, EMID1, ENC1, ENOPH1, ENPP1, ETNK1, EXPH5, EZR, FABP7, FEZ1, FLG, FOXA1, FRMD4B, FRZB, FUCA1,
FUT9, GAS7, GATM, GDF15, GFAP, GLUD1, GPD1L, GPM6A, GPM6B, GPNMB, GPR37, GPRC5B, GRB14, GRIA2, GSTA1, GUCY1A1, HCFC1R1, HDHD5, HEBP1, HES1, HILPDA, HOPX, HPGD, HSBP1, IER5,
IFI27, IFI6, IGFBP2, IMPA2, IQGAP2, IRF7, IRF9, KCNE4, KDM5D, KLF10, LARP6, LGALS1, LGALS3BP, LPAR1, MALL, MARCKSL1, MB, MCUR1, MDK, MGAM, MICAL2, MLPH, MRTFB, MSANTD2, MSMB,
MTCL1, MYBPC1, NAV3, NDFIP1, NECTIN3, NEU1, NEUROD1, NLRP2, NOTCH2NLA, NQO1, NR2F1, NRN1, PAK1IP1, PAQR3, PBLD, PCNA, PDLIM1, PDLIM5, PEG10, PHYH, PIP, PLA2G2A, PLAGL1, PLCB1, PLEKHF2,
PLGRKT, PLK2, PLP1, PLPP3, PPM1D, PRKACB, PROM1, PSD3, PTGDS, PTGER4, PTN, PTPRZ1, PTX3, PXDC1, PXMP2, QKI, RAB40B, RCAN2, REEP1, REV3L, RHOBTB3, RNASE1, RND3, RNF115, RNPS1,
RPS4Y1, RPS6KA5, RRAGD, SAR1B, SC5D, SCAND1, SCG5, SCUBE2, SEPHS2, SERPINI1, SESN1, SFN, SGCE, SI, SLC1A1, SLC1A3, SLC25A16, SLC25A4, SLC25A46, SLC26A3, SLC2A5, SLC38A1, SLC38A2, SLC4A4, SMARCD3,
SMPDL3A, SNAP29, SPARCL1, SPINK2, SPRED2, ST18, STAB1, STC2, TACSTD2, TARP, TDO2, TEX30, TFF3, THBS1, TIMM9, TM4SF20, TMEM106C, TMEM14B, TMSB15A, TNFRSF21, TNNT1, TPPP3, TPSAB1, TPSB2, TRIB3,
TUBB2A, TUBB2B, TYRP1, UGDH, UGT2A3, UGT2B28, VEGFA, WLS, ZBTB10, ZBTB18, ZDHHC11, ZIC1, ZNF32, ZNF410, ZSCAN31
